Gene set: AC-53-YM36_0.1uM
Species: Homo sapiens
Database: Harmonizome dataset NIBR DRUG-seq U2OS MoA Box Gene Expression Profiles
Description: Dose=0.1uM, N-[1-(Cyanomethyl-carbamoyl)-cyclohexyl]-4-[1-(2-methoxy-ethyl)-piperidin-4-yl]-benzamide, Cathepsin K Inhibitors targeting CTSK (Novartis, 10202732)
Link: https://pubchem.ncbi.nlm.nih.gov/compound/10202732
Set type: drug perturbation
Association: gene-drug perturbation associations by differential expression of gene following drug perturbation
Measurement: gene expression by RNA-seq

Increased expression (3):
- RHOG (ras homolog family member G)
- GAPDH (glyceraldehyde-3-phosphate dehydrogenase)
- LSM7 (LSM7 homolog, U6 small nuclear RNA and mRNA degradation associated)
